CB-99-OG76_0.01uM
Homo sapiens, Harmonizome dataset NIBR DRUG-seq U2OS MoA Box Gene Expression Profiles

Dose=0.01uM (Novartis)

Set type: drug perturbation
Association: gene-drug perturbation associations by differential expression of gene following drug perturbation
Measurement: gene expression by RNA-seq

Increased expression (71):
RPLP1, RPLP2, ROMO1, RPS21, RPL38, RPS29, RPL37A, RPS3, MT1E, FTL, FAU, RPL28, KLRC2, MZT2B, UQCR11, UBA52, UBB, ATOX1, RPS27, TIMM17B, RPL8, COX6B1, RPL18A, RPL37, CISD3,
RPS19, TIMP1, RPL18, COX8A, VPS28, S100A2, BLVRB, UQCR10, ADCK5, COX6A1, C19orf33, PSMB6, TMEM109, GSTP1, UBC, NDUFA9, RPSA, RPS10, TBCB, NDUFA11, OAZ1, NDUFB10, HCFC1R1, MLF2, COMMD4,
NME1, RPS5, NDUFB7, COX5B, HSD17B10, KRT17, SF3B5, PHPT1, PSMC3, DTYMK, LAGE3, POLR2L, POLR2E, RPL35A, PRDX5, RPL36, S100A6, HSPA8, HSPB1, MCM4, ERGIC3

Decreased expression (8):
LRRC37B ZNF740 MYL6 MAGED1 SF3B6 RBPJ MCM3 RBFA
